RP11-54A9.1-ASO_G0257219_09-DEGs
Homo sapiens, Enrichr library FANTOM6 lncRNA KD DEGs

Set type: genes differentially expressed after knockdown, knockout, mutation or overexpression of the named gene
Resource: https://fantom.gsc.riken.jp/6/

Down-regulated or lower (6):
HNRNPAB SLC6A6 LNCOG SGCE TANC1 PTPRG
